Organism: Homo sapiens
Source: Enrichr library LINCS L1000 Chem Pert
Set type: genes differentially expressed after treatment with a drug or compound
Resource: https://clue.io/

Up-regulated or higher (20):
ALG12, AP2S1, ATN1, COCH, CTNNAL1, FBXO5, GNAT1, GYG2, ITGB1BP1, KCNJ5, MAP2K2, MEIS3P1, MTMR7, NABP1, NBR1, NCR3, RTN3, SPDL1, TM4SF1, XK

Down-regulated or lower (15):
- HADHA (hydroxyacyl-CoA dehydrogenase trifunctional multienzyme complex subunit alpha)
- CORO1A (coronin 1A)
- FAT1 (FAT atypical cadherin 1)
- HLTF (helicase like transcription factor)
- APOE (apolipoprotein E)
- HMBS (hydroxymethylbilane synthase)
- CCDC85B (coiled-coil domain containing 85B)
- DKK3 (dickkopf Wnt signaling pathway inhibitor 3)
- NOP14-AS1 (NOP14 antisense RNA 1)
- AMZ2 (archaelysin family metallopeptidase 2)
- HLF (HLF transcription factor, PAR bZIP family member)
- ZNF821 (zinc finger protein 821)
- CCHCR1 (coiled-coil alpha-helical rod protein 1)
- CDKN1B (cyclin dependent kinase inhibitor 1B)
- UBE3C (ubiquitin protein ligase E3C)

Gene list: CPC013 MCF7 24H-h-5832-10.0
